Organism: Homo sapiens
Source: Harmonizome dataset NIBR DRUG-seq U2OS MoA Box Gene Expression Profiles
Set type: drug perturbation
Association: gene-drug perturbation associations by differential expression of gene following drug perturbation
Measurement: gene expression by RNA-seq

Increased expression (29):
CCND2 MRPS21 S100A6 MYL12B AKR1A1 C19orf33 MXD4 FAU RPLP2 CSNK2B KRT18 TMSB10 HCFC1R1 APRT MT1E S100A11 DDTL NME1-NME2 KRT17 ATP5IF1 NDUFS5 S100A10 RPL37 S100A2 RPL7A
TMEM147 ANXA2 C5orf46 GSTO1

Decreased expression (47):
TK1, MCM7, KPNB1, SF3B3, UBE2C, SMARCB1, FUS, CENPM, CHD4, HNRNPD, RRM2, PMF1-BGLAP, PPM1G, EIF3B, FDXR, PKM, PPME1, POTEF, PPP2R1A, ATP6V0C, TRIM28, DNMT1, CDCA8, PHGDH, SFTPA2,
TLN1, VPS72, HNRNPC, STIP1, PSMD8, XPO1, HLA-B, MYH9, MCM3, SF3B4, HENMT1, NCAPD2, GRN, ENO1, PRPF19, ZMPSTE24, PCBP1, LONP1, BIRC5, NFYC, PXDN, PIGT

Set: AC-05-MR83_1uM
Dose=1uM, (4-Amino-2-((4-(4-methylpiperazin-1-yl)phenyl)amino)thiazol-5-yl)(2,6-difluorophenyl)methanone, CDK4 Inhibitors targeting CCND3, CDK4, CCNA1, CCNB2, CCNB3 (Novartis, 9867295)
Link: https://pubchem.ncbi.nlm.nih.gov/compound/9867295
